GMFG
Homo sapiens, Harmonizome dataset LINCS L1000 CMAP CRISPR Knockout Consensus Signatures

glia maturation factor, gamma.  (NCBI Entrez Gene Database, 9535)

Link: https://ncbi.nlm.nih.gov/gene/9535
Set type: gene perturbation
Association: gene-gene associations by differential expression of gene A following perturbation of gene B
Measurement: gene expression by L1000 assay

Increased expression (249):
E2F2 TUBB2A SCGB2A1 RAI14 ATF3 XIC MAGEA3 GABRP MME S100A7 SPON2 ECM1 PUF60 IGFBP2 MSX1 BPHL MMP11 RCAN1 HOXB7 PAGE4 NID1 CDC20 VEGFA CHAC1 BAMBI
DSP AHNAK2 SNRPB CSTA GSDME NVL SCGB1D2 IKBKE ALDH5A1 BCHE PPP1R15A GRB7 CAPN3 SERPINB3 EMX2 CRABP2 DCT PLAT HTR2B GNAS MYRF DERA KRT6A TRIB3 LCP1
ISG20 HLA-DQA1 RPP40 MUC5B ARHGDIB RNF128 IER2 MAGEA12 FOXG1 PHLDA2 MMP10 OSR2 FGFR1 EYA2 ATF4 S100A8 MKNK1 FCGBP SALL1 COL4A5 PEG3 RFTN1 PLP1 ADAMTS5 PRODH
SCGB2A2 CD81 CXCL2 SLC47A1 SELENOP TCTA PMEL SAMD4A KRT13 MYL12A KRAS NLRP2 CALR SEMA5A CORO1A SERPINB4 ENAH MUC5AC LYPD3 PLPPR1 BMP7 MAGEA1 GPR137B DUSP2 HOXB2
CALML5 MARCKSL1 CCL20 OLIG2 G3BP1 KRT23 IDH3B MUC2 CKAP4 IER5 DDIT3 PDGFRA PRAME ADA RAB15 NR1H2 PITX1 PMP2 ARID4B RAB38 MED22 MOSPD1 COCH ZNF331 ESR1
CLCA2 GALNT1 GCH1 RRAGD TDG PLEKHA5 COX4I1 IFITM3 USP25 SMAD3 SH3BGR RASGRP2 THBS2 CHST11 SLC5A6 MAP1LC3B HBEGF TYRP1 HEY1 OSBPL8 NOTCH1 LAD1 CYTL1 DIO1 BMX
CCDC86 GJA1 TGIF1 APOC2 MEG3 CYCS SSX1 ETNK1 GM2A PKIG DDX21 HSPA2 TNFRSF10B STK10 CXCL3 KLRK1 SRPX2 HSD3B2 LY6D PCOLCE2 CAPN9 CLCA1 WLS TMED9 EGR1
SUPV3L1 OLFML2A PNMA2 EFHD1 GPM6A DDX41 DIPK1A TUBB4A S100A14 HAL CTSW DLK1 PHLPP1 CLDN7 MLANA MAFF NUSAP1 CALB1 PRP4K TM4SF4 MITF PTPRZ1 CD79B TMEM158 TUBB4B
TYR GNLY GATA6 TMEM255A COL5A2 MBL2 CST1 QPCT WASHC4 DEFA5 EIF5 PPIE P2RX4 DAXX ZIC1 GPM6B SERPINB9 KRT5 HPGD VGF PTPRE FGB DIRAS3 PERP SERPINA5
PLS1 HSPB1 RAB11FIP2 RAPGEFL1 PCCB PRUNE2 CST7 CNPY3 PSMD3 RGL2 ALB ARSL PBLD JUNB KRT81 CD74 UPP1 YBX3 AMIGO2 CD8A MARCHF3 MICALL1 POLR2F CD19

Decreased expression (249):
AKR1C3, AKR1C2, TGFBR2, ZMIZ1, CPE, TM4SF1, MT1E, AKR1C1, OSMR, LSM5, NPTX2, ABCC4, NFIB, CSGALNACT1, COQ8A, SCD, MDFIC, PLA2G2A, TMT1A, KCTD12, KYNU, ARHGAP29, HAT1, ADIRF, STK39,
ANXA3, AHR, GPX3, IL6ST, UTRN, ANKRD10, PTGS2, SERPINE2, ELN, ADIPOQ, ZBTB18, CXCL14, RASA4, BMI1, CYP1B1, SFRP1, CCNG2, MFAP4, RERE, NR3C1, LYZ, CCL19, MECOM, MGP, CCP110,
TSPYL5, KIF1B, MSH2, ALDH18A1, COL4A2, LEPR, NBPF10, MGLL, GOLM1, DNAJA3, KDM5D, VPS28, IDE, GLUL, SLC4A4, ITGA6, MT1M, COL15A1, JADE1, IFT57, FAM13A, UBR7, LANCL1, ITGBL1, SDC2,
ITPRID2, SNX10, TSPAN7, KAZN, KIF14, ALDH1A3, ACSL3, FABP5, ST6GALNAC5, EFNB2, HIP1, TPBG, FNBP1L, GIMAP6, RBL2, LAMP3, FOXJ3, SCARB2, PLIN1, CACNA2D2, CDA, ID1, ACKR1, CYBRD1, FHL1,
FUT8, FKBP5, FABP4, CRTC3, FOXD1, MCFD2, LRP8, SRSF1, ZBED2, RXYLT1, GATA2, EGFR, PHACTR2, SKIC3, ZBTB16, AQP1, PLPP1, SCAMP1, FUCA1, SLC35A3, ARMCX2, CAVIN1, RAB3B, GPD2, EML4,
DMTF1, PTGER4, DBF4, NPY, CITED2, CREB3L2, FBN1, ECHDC1, TMBIM4, NNT, SPTBN1, SOAT1, RFX5, ACD, CCL15, NSMCE4A, C7, ADGRF5, ATAD2, CFTR, RPL39L, NPR3, CP, S100A4, GUSBP3,
DLG1, SOWAHC, TMEM243, SAP30, TNC, SYNPO, MBNL1, PPARG, PMP22, EPCAM, IRAK1, STARD13, SEPTIN10, NAAA, CCDC92, RPS6KA5, PUM1, ZNF652, CEP43, TRAPPC3, CBX5, OLFM1, ZNF423, STOM, RTN3,
PCDH17, G6PD, VWF, CSDE1, ANXA4, WIPF1, AKR1B1, HERC5, MARCKS, SH3YL1, GNA11, FTO, GRK5, HNRNPA3, EPAS1, PTPRN2, ELL2, IFI30, KIF23, FNDC3A, TNS1, MT1F, NR2F2, SLIT2, BLTP1,
CALCRL, TTK, LRRFIP1, CCNF, PLSCR1, SPATS2L, AMD1, SPP1, RPL36, SHCBP1, ADGRL2, EREG, LIMCH1, BCAR3, ZMYND11, TLR4, RGS1, RAD51AP1, IGF2BP3, PDE1A, CAV1, DBR1, CPB1, LTBP2, CLEC4A,
MECP2, CD36, USP34, CAND1, MIOS, ATP8A1, ANKRD17, P4HTM, NETO2, MEPCE, IL7R, CA4, ACSL4, AGR2, GTF2I, PGD, RIDA, CHN2, ZWILCH, SOX9, CBX1, SLC9D1, KRCC1, LGALS3BP
